PHTPP
Homo sapiens, Enrichr library LINCS L1000 Chem Pert Consensus Sigs

Set type: genes differentially expressed after treatment with a drug or compound
Resource: https://maayanlab.cloud/sigcom-lincs/#/Download

Up-regulated or higher (248):
TPM3, SERPINH1, LTF, KLF6, TXNDC9, CCND2, PLAT, FBN1, MSRB2, ZNF586, TMEM230, RCAN2, ENO3, NR2F2, PCLAF, IGF1, LRRC17, SMPX, ACTN2, HOXB7, STUB1, ASPN, TENT5A, CFI, KRAS,
WT1, TNNI2, ADCY7, PYROXD1, ENC1, THBS1, SULF1, MRPS30, MYL1, FADD, CD36, PCGF3, IGFBP2, COL5A2, SPON1, ZNF22, HS3ST1, DPP3, ZNF12, SERPINF1, IGFBP4, EDEM3, POPDC3, IFI6, SMYD2,
CPA3, RBP1, ARHGDIB, SERPINE2, MRPS28, SPRY1, BAD, MYBPC2, SMARCA1, CNPY3, F3, IFI44L, RGS4, NUP85, TPBG, JAM2, TSEN2, MYOZ2, SIVA1, TIMM8B, CD1E, SLC39A6, BAG2, RPIA, MYBPC1,
VOPP1, SLN, KRT6A, CDH11, ZIC1, MYL2, REC8, GALNT6, CHRNA1, TNNC1, IFIT1, CAPRIN2, FABP5, AKR1C2, FBXL12, DKK1, MYC, IFI44, ADH1B, CASQ2, UBE2E1, GTPBP4, DOK5, FUT8, RAD23B,
AP1S2, SKAP1, ANXA6, CDC20, BIN1, MB, TNNI1, CXCL14, KLHL41, NIP7, MEOX2, MARCKS, CELF2, CDC123, HEY1, COL3A1, NREP, GALNT7, SLC2A10, CFH, RTP4, CAP2, MX1, MAPK6, MYH2,
SLC75A1, GOLT1B, ARMCX2, CA3, EMX2, TNNT3, RFTN1, TFF3, HTR2B, CD58, CTSH, TSPAN12, ZNF516, ABCA1, CHL1, FZD2, FLNC, SPATS2L, ATP2A1, CRABP2, ATP1A2, AP1S1, FOSL1, GATM, PMP2,
MFAP2, MFAP5, CDH2, STK10, DPY19L1, SRPX2, FILIP1L, HPGD, ADH5, EFEMP1, XAF1, THBS4, NUAK1, ABITRAM, TNNT1, GOLIM4, BBOX1, IFI27, RARRES2, NAT1, DCTD, MRPS12, TAGLN, PUDP, CD99,
ABHD2, TCTA, HSDL2, NR2F1, PTPN13, CANT1, MYOT, SLC1A3, RCBTB2, CKM, CSRP3, IFITM3, RAC2, CCND1, NAV3, SH3BGR, GPR37, SPRY2, PDGFD, ADORA2B, SERPINA3, TTN, PTPRZ1, CORO1A, HOXB6,
SFRP4, METRN, ISG15, MRPS16, S100B, CA12, RTN2, TGFBI, SNCAIP, STAB1, PTK2, MATN2, ENPEP, ACTA1, MRPL12, ACSL5, RECQL, HP, ESR1, BCHE, NAMPT, LASP1, TSPAN6, TMEM176A, YME1L1,
ABCA8, ACTC1, ZNF91, FPGS, PLXDC1, UGCG, TCF12, IFITM1, FAP, CD1B, SLC26A2, RHOBTB3, TSPAN5, OSBPL1A, TNNC2, TLE1, PFKM, ABCC5, PLN, ID3, ALDH1A2, HOXB2, MRPL35

Down-regulated or lower (247):
CTSS, SELE, AP1M2, GNPTAB, MKRN1, SNAP23, ST18, PMEPA1, NLRP2, CMPK1, PRSS21, TOX, RPS6KA2, NDRG1, AFF1, PDZK1IP1, GTPBP1, GPNMB, ERG, MT1F, S100A8, OAT, VTCN1, LDOC1, FTO,
MT1X, TLE4, CEP57, PPM1B, KYNU, GABARAPL1, MARCO, LPIN1, PDE4B, TRIM29, DAPK1, SPAG5, SOX9, COBL, AFP, SCN3A, COL9A3, RAPGEF2, DCXR, TM4SF1, MSLN, RAB5B, ALOX5, HGD, SH3YL1,
EMP2, CXCL3, DBI, WBP2, MT1G, HK2, SOX10, PPL, CCNB1, MT2A, EIF5A, WIF1, CTSV, NBL1, CREBL2, SARAF, SERINC5, CADM1, LY75, ACAT2, MN1, HMOX1, CYB561, CCN5, ARG2,
AVPI1, JUP, SPINT2, FAM171A1, ABLIM1, RNF130, KLK10, FN1, RAB4A, JUND, WWC1, HEXB, PTP4A1, PCSK1N, SPINT1, SFRP1, ATP6V0E2, MGRN1, IFI30, CLIC3, TM9SF2, ALB, DEGS1, CX3CL1, LAPTM4A,
TKT, FXYD2, SMAD6, XPNPEP1, NFIB, SGK1, TFAP2C, NXN, SERPINA1, MMP12, PERP, KLK3, CD9, CSGALNACT1, TSPO, ELF5, IDH1, TMPRSS2, CCL4, FTH1, SAT1, TMT1A, SIK1, TMSB15A, NT5C2,
DPYSL3, CDKN1A, PDE10A, CITED2, CLGN, SQSTM1, HLA-DQA1, RAB29, CXCL10, IL33R, SC5D, SERPINB9, PKP1, SOD2, SCPEP1, GABRP, RBP4, FZD5, NANOG, SLC31A2, LAMB3, RIPK4, L1CAM, CRYBG1, GNAS,
HPD, KRT14, BMP6, SNRPD3, KRT7, MMRN1, SLC4A4, CRABP1, GCH1, PROM1, RAP1GAP2, SEC31A, XPO7, COL9A2, NAV2, ADIRF, NDFIP1, TBX3, EPS8L2, BHLHE41, TUFT1, PKP3, MAP7, PRPSAP1, GRN,
HECA, UNC13B, STOM, JADE3, RNF167, LSM5, ATP5PD, CXCL9, KCNJ16, MIA, DNAJA3, ADGRG6, OLR1, GSTM3, MTMR11, BIRC3, CSRP1, TALDO1, DHRS2, DNAJB1, GRB7, SLC6A14, MT1M, LTA4H, GSPT1,
INSIG1, TSPAN4, KLHL21, BCR, GLUD1, FOLR1, CXADR, HOXB13, MT1H, TOB1, SYNE2, PRKCZ, MT1HL1, CTSB, CHST15, LAMA5, PTGER4, VNN1, GPRC5A, ADD3, PDE4D, CORO1C, ITM2A, ELF3, ALDH2,
GPX3, BZW2, AKR1B1, LAMP1, ARNT2, PLEKHM1, CHMP4A, NKX3-1, ACSL3, CHI3L1, APLP2, KRT17, GGT1, APOL1, EPN2, TGFA, HMGA1, MAST4, ABCC1, YPEL5, PENK, ARHGAP29
